Cadmium Chloride-2 mg/kg in Saline-Rat-Kidney-28d
Rattus norvegicus, Enrichr library DrugMatrix

Set type: genes differentially expressed in rat or human cells and tissues after a compound
Resource: https://ntp.niehs.nih.gov/drugmatrix/

Up-regulated or higher (289):
Mrps35 Serf2 Rab29 Adi1 Acbd3 LOC690109 Pnp Thada Slco4a1 Rps19 Umod Bsg Slc25a10 Ldha G0s2 Txnip Sptbn1 Nedd4l Lamtor2 Urm1 Rpl10 Ppfibp1 Rnf10 Ybx3 Rnpep
Ppp1cb Cpd Hdac1 Ankrd10 Cops4 Atp6ap2 Tns1 Tln1 Slc22a7 Adsl Cxxc5 Kank1 Odc1 Cp Acta2 Ubl3 Nlgn2 Mllt6 Snn Tle2 Clcnka Ptpn11 Gga3 Tmed2 Wls
Comt Emc3 Hmgn1 Rps10 Clu Arf5 Rhog Mxd4 Epcam Map3k12 Slc7a12 Mal2 Cdo1 Canx Slc3a1 Ndufb10 Lad1 Hsd11b2 Etnk1 Rack1 Cdv3l1 RGD1564906 Cpt1a Ermp1 Pecr
Rab11b Cisd1 Zfp36l1 Tmem176a Gclm Nisch Pdia3 Fxyd2 Csrp1 Samm50 Bckdhb Plpp2 Phb2 Tmem252 Col18a1 Mavs Ctsd Fth1 Ibsp Acy1 Vegfa Osgin1 Dsp Nptxr Rap1gap
Ndrg1 Spp1 Gabarap Glul Eps8l2 Tceal9 Lzts2 Tpm2 Rnf128 Kctd6 Itm2c Ptprj Cdh1 Ankmy2 Wbp2 Hk1 Trir Bloc1s2 Tacstd2 Macrod1 Anxa5 Eif5 Pef1 Ephx1 Zfp644
Tmem50b L1cam Rps11 Tagln2 Tacr1 Abcb6 Nedd4 Commd8 Ivns1abp Srsf11 Map4k3 Coa5 Col4a5 Cryab Gclc Mecom Ltbp4 Tnfsf12 Id3 Defb1 Agxt2 Trim2 Dhx38 Rps20 Slc25a3
Rps3a Adh1c Wdr13 Itgb1 Rpl12 Nnt Dcn Sort1 Selenbp1 Cavin1 Npm1 Nudt4 Ccl6 Tmt1a Rbm39 Serp1 Atp6v1c1 Slc38a2 Inmt Pttg1ip Abhd14b Maf1 Nr1h2 Atp5mc2 Tuba1b
Acss2 Ptger3 Pan3 Ubqln4 Ezh1 Ppp1r1b Use1 Spon1 Plekhb2 Hibadh Rnasek Klk1b3 Btbd1 Sert1 Slc30a9 Sft2d2 Ctsl Uqcrh Rpl23 Calm2 Slc48a1 Isyna1 Cth Dst Clic2
Ndfip1 Rbis Mrpl9 Sostdc1 C17h6orf62-ps1 Egf Sds Pnpla2 Pmvk Fem1b Ppp2r1b Aldh6a1 Hmox1 Agrn Tmem50a Ccni Stard7 Tubb4b Myh9 Hp1bp3 Hipk1 Gstm1 Gstt3 Mpnd Rb1
Tmem80 Plod2 Col2a1 Emc10 Cd63 Msl2 Pacsin2 Fmo3 Srsf5 Sec23b Ugp2 Rbbp7 Nupr1 Cs Cnppd1 Hnrnpm C13h1orf116 Plau Gnmt P4hb Gstp1 Rps15 Prph Septin4 Sypl1
Pkp4 Lsm14a Hand1 Sf3b2 Brpf1 Cyp2e1 Lyz2 RT1-Da Akr1b1 Fhl1 Chmp5 Lamp1 Ppp1r1a Cdc50a Pabir1 Popdc2 Tspan3 Hpn Chd1l Tprg1l Atp1b3 Tspan12 Tpm4 Pts Prodh1
Pccb Aspg Cd74 Rpsa Rpl10a Ldhal1 Tmed9 Atp5f1d Ethe1 Dstn Rbpms2 Dek Anapc5 Nrbp2

Down-regulated or lower (311):
Gpx3, Pgam1, Ppfia4, Ptcd3, Atp5mf, Cryz, Ak3, Eci3, Qprt, Rhoc, Haao, Dpp7, Slco1a1, Apcs, Nme2, Taldo1, Slc22a2, F3, Scnm1, Hbs1l, B3galnt1, Ndufb8, Ankrd13c, Tsc22d1, Acyp1,
Cops9, Ces1c, Anpep, Dao, Cpeb4, Wsb2, Enpp3, Espn, Slc29a3, Luc7l2, Psmd6, Sec11a, Pex13, Retsat, Abhd17c, Pcna, Hadh, Wdfy1, Cotl1, Immt, Eps8, Furin, Krt7, LOC682217, Ncbp1,
Nit1, Col6a3, Slc4a4, Araf, Slc25a25, Clp1, Kcna2, Nlrp6, Slc25a4, Ndufb11, Nap1l4, Fbxo9, Iah1, Tmem183a, Fbp1, Mrps25, Ces1e, Neurl2, Hprt1, Xpr1, Hmgb1, Mrps7, Psat1, Hexa, Nomo1,
Adtrp, Rpl39, Hspe1, Hao2, Dynll2, Pdcd7, Vmp1, Slc7a7, Slc16a1, Dio1, Gripap1, Guk1, Cisd3, Hnrnpk, Cmpk1, Snx5, Degs1, Sparc, Anxa1, Spp2, Dcxr, Cdhr5, Crym, Aifm1, Ehd1,
Cand1, Bri3, Aspa, Shmt2, Grhpr, Bdh2, Chdh, Bkgd, Hacl1, Prkcz, Slc22a1, Hadhb, Thnsl2, Ifrd1, Ndufa10l1, Proc, Mdh2, Ehhadh, Slc2a2, Ctsh, Lmcd1, Rbp1, Vnn1, Irak2, Galnt2,
Akr7a3, Rps6, Grn, LOC302085, Acsm2, Igfbp5, Atrnl1, Rraga, Atp6v1a, Ndufa5, Mrps31, LOC103690178, Tmem51, Fn3k, Glmp, Ak2, Psmc4, Eef2, Ephx2, HIST1H4B, Dpp4, Uap1l1, Txn1, Slc19a1, G6pc1,
C18h18orf32, Snrnp27, Kmo, Rdh16, Rin2, Sar1b, Klf9, Cstb, Kifc1, Lrpap1, Pcdh19, L3hypdh, Hspbap1, Dars1, Psmc2, Gatm, Tff3, Cmbl, Fuca1, Cyb5a, Gsta2, Psph, Acadvl, Mrpl43, Atp5mc1,
Xylb, Vdac2, Cltrn, Tsku, Nr1h4, Acaa1b, Ggh, Vapb, Stt3b, Zfp354a, Mrpl18, Sgta, Hspa8, Nrep, Nudt16l1, Hrg, Dram2, Bpnt1, Pitpnb, Selenop, Fbln5, Prxl2b, Pck1, Ppcs, Cideb,
Igfbp3, Golm2, Arl1, Calml4, Acadl, Tmlhe, Tst, Nit2, Cwc27, Babam2, Sub1, Cib1, Enpep, Nat8f3, Snx3, Cndp1, Mtarc2, Gadd45a, Minpp1, Src, Khk, Bag3, Calm3, Atp2b1, St3gal6,
Chpt1, Gsta3, S100b, Pgcka1, Galnt11, Psmd3, Acaa2, Htra1, Cyp2c11, Crtap, Vdac3, Tpcn1, Mif, Add3, Pbld1, Plac8, Fmo1, Cnn3, Sod1, Gc, Slc25a30, Psme2, Aadat, Gfm1, Cyb5b,
Lman1, Prps1, UGT1A6, Palm2akap2, Psma5, Cycs, Rida, Snrpel1, Prodh2, Ldhb, Gipc2, Dusp7, Plpbp, Maf, Dgkg, Pah, Lamtor1, Phpt1, Cx3cl1, Decr1, Stmn1, Glb1, Folr1, Nipsnap1, C13h1orf115,
PTHR1, Slc22a18, Mpst, Slc17a5, Bola3, Grpel1, Rarres2, Slc22a12, Ndel1, Lrp2, Alad, Atp5f1c, Gldc, Acadm, Snw1, Apoe, Cxcl12, Msrb1, RGD1561181, Cela1, St6galnac3, Kiaa1191, Igsf11, Gal, Kgd4,
Akr1a1, Clpx, Rnls, Klc1, Ldhd, Fmc1, Tbca, Rab11fip3, Mrpl17, Ufsp2, Ddc
